# Aprepitant_NCI-H596

Organism: Homo sapiens
Source: Harmonizome dataset Tahoe Therapeutics Tahoe 100M Perturbation Atlas
Set type: drug perturbation
Association: gene-drug perturbation associations by differential expression of gene following drug perturbation
Measurement: gene expression by RNA-seq

Aprepitant perturbation in NCI-H596 cell line (Tahoe Therapeutics)

Increased expression (100):
- NDRG1 (N-myc downstream regulated 1)
- PDE10A (phosphodiesterase 10A)
- PTK2 (protein tyrosine kinase 2)
- LDHA (lactate dehydrogenase A)
- MAGI2 (membrane associated guanylate kinase, WW and PDZ domain containing 2)
- GPC6 (glypican 6)
- NALF1 (NALCN channel auxiliary factor 1)
- FNDC3B (fibronectin type III domain containing 3B)
- FBXO11 (F-box protein 11)
- TRIO (trio Rho guanine nucleotide exchange factor)
- FLNB (filamin B)
- KMT2C (lysine methyltransferase 2C)
- AKAP9 (A-kinase anchoring protein 9)
- LIMCH1 (LIM and calponin homology domains 1)
- UBR5 (ubiquitin protein ligase E3 component n-recognin 5)
- NSMCE2 (NSE2 SUMO ligase component of SMC5/6 complex)
- DST (dystonin)
- BRIP1 (BRCA1 interacting DNA helicase 1)
- MYOF (myoferlin)
- GFPT1 (glutamine--fructose-6-phosphate transaminase 1)
- MGAT5 (alpha-1,6-mannosylglycoprotein 6-beta-N-acetylglucosaminyltransferase)
- HUWE1 (HECT, UBA and WWE domain containing E3 ubiquitin protein ligase 1)
- CALM2 (calmodulin 2)
- WSB1 (WD repeat and SOCS box containing 1)
- MKLN1 (muskelin 1)
- AFF4 (ALF transcription elongation factor 4)
- PLOD2 (procollagen-lysine,2-oxoglutarate 5-dioxygenase 2)
- PSD3 (pleckstrin and Sec7 domain containing 3)
- DYRK1A (dual specificity tyrosine phosphorylation regulated kinase 1A)
- PDIA3 (protein disulfide isomerase family A member 3)
- EZR (ezrin)
- ERRFI1 (ERBB receptor feedback inhibitor 1)
- TPM4 (tropomyosin 4)
- HSP90B1 (heat shock protein 90 beta family member 1)
- ERC2 (ELKS/RAB6-interacting/CAST family member 2)
- HELZ (helicase with zinc finger)
- USP3 (ubiquitin specific peptidase 3)
- CRIM1 (cysteine rich transmembrane BMP regulator 1)
- AKAP13 (A-kinase anchoring protein 13)
- TRA2A (transformer 2 alpha homolog)
- IGFBP3 (insulin like growth factor binding protein 3)
- GNAS (GNAS complex locus)
- HERC4 (HECT and RLD domain containing E3 ubiquitin protein ligase 4)
- IMMP2L (inner mitochondrial membrane peptidase subunit 2)
- SND1 (staphylococcal nuclease and tudor domain containing 1)
- ZBTB20 (zinc finger and BTB domain containing 20)
- CALR (calreticulin)
- MYO1E (myosin IE)
- GNPDA1 (glucosamine-6-phosphate deaminase 1)
- KDM6A (lysine demethylase 6A)
- RNMT (RNA guanine-7 methyltransferase)
- PLCB1 (phospholipase C beta 1)
- KMT2E (lysine methyltransferase 2E (inactive))
- RPS8 (ribosomal protein S8)
- PAPOLA (poly(A) polymerase alpha)
- DNAJC5 (DnaJ heat shock protein family (Hsp40) member C5)
- TSC22D2 (TSC22 domain family member 2)
- RNF145 (ring finger protein 145)
- PPFIBP1 (PPFIB scaffold protein 1)
- PUM2 (pumilio RNA binding family member 2)
- PDE4D (phosphodiesterase 4D)
- TAF1D (TATA-box binding protein associated factor, RNA polymerase I subunit D)
- NFAT5 (nuclear factor of activated T cells 5)
- SEC31A (SEC31 homolog A, COPII component)
- SCD (stearoyl-CoA desaturase)
- ZFAND3 (zinc finger AN1-type containing 3)
- BIRC6 (baculoviral IAP repeat containing 6)
- KCNMA1 (potassium calcium-activated channel subfamily M alpha 1)
- RPL12 (ribosomal protein L12)
- CALU (calumenin)
- ERO1A (endoplasmic reticulum oxidoreductase 1 alpha)
- FNDC3A (fibronectin type III domain containing 3A)
- HLA-A (major histocompatibility complex, class I, A)
- DSCAM (DS cell adhesion molecule)
- HOOK2 (hook microtubule tethering protein 2)
- GLIS3 (GLIS family zinc finger 3)
- FBL (fibrillarin rRNA 2'-O-methyltransferase)
- SPAG9 (sperm associated antigen 9)
- EFNA5 (ephrin A5)
- ESYT2 (extended synaptotagmin 2)
- RASSF8 (Ras association domain family member 8)
- NCOR1 (nuclear receptor corepressor 1)
- NAMPT (nicotinamide phosphoribosyltransferase)
- YWHAQ (tyrosine 3-monooxygenase/tryptophan 5-monooxygenase activation protein theta)
- DDIT4 (DNA damage inducible transcript 4)
- HSP90AB1 (heat shock protein 90 alpha family class B member 1)
- PCBP3 (poly(rC) binding protein 3)
- NAP1L1 (nucleosome assembly protein 1 like 1)
- SPTBN1 (spectrin beta, non-erythrocytic 1)
- SPOCK1 (SPARC (osteonectin), cwcv and kazal like domains proteoglycan 1)
- ANKRD11 (ankyrin repeat domain 11)
- OGA (O-GlcNAcase)
- CDH11 (cadherin 11)
- ATP13A3 (ATPase 13A3)
- CANX (calnexin)
- ARL6IP1 (ARL6 interacting reticulophagy regulator 1)
- MAP4K4 (mitogen-activated protein kinase kinase kinase kinase 4)
- RPL19 (ribosomal protein L19)
- RPS21 (ribosomal protein S21)
- MYH9 (myosin heavy chain 9)

Decreased expression (93):
TMSB10 VIM TPT1 GAPDH RPS6 MT2A HDLBP PTMA RPLP1 CCNI PRKCA EGFR FN1 TXNIP HSP90AA1 LMO7 MORF4L2 ATP11A HNRNPA2B1 SP100 FTL RPL26 NKD1 VCL RBM25
LOC102724023 UBE2D3 MCL1 ITGB1 B2M FTH1 MACF1 CD44 ARID2 HMGA2 GOLGA4 PPFIA1 PRRC2C CTNNB1 YWHAZ LMNA ARID1B CXCL8 MMAB THSD4 PDE8A SLTM RICTOR SMYD3 MED13
RPS16 LPP SLC38A2 NOP58 SLC2A3 OSMR PCBP2 KANSL1 CD55 KIF5B RPL23 EEF2 CNOT2 RPL35A JMJD1C EIF1 ATP2B1 RPS24 DCBLD2 ARFGEF2 MYO10 TPR ANKRD12 AHNAK KTN1
PABPC1 SETD5 GARS1 NPM1 LRBA PTPRM ATXN1 ANKHD1 ASH1L ENO1 EXT1 EPS8 PGK1 LUC7L3 ACTG1 CDK6 UGCG RAB1A
